Perturbed factor: REST (DataSet_01_337)
Organism: Homo sapiens
Source: KnockTF
Method: differential expression after knockdown or knockout of a transcription factor or cofactor; direction is not given

Most changed genes, in the source's order (500):
CHGA, UNC13A, SCG3, DRD2, CHGB, MIR517C, RUNDC3A, CPLX1, GOLGA7B, NMNAT2, SNAP25, CHRNB2, BSN, CXCL14, PTPRN, SCAMP5, MIR302A, ATP1A3, TP53I11, CALB1, AP3B2, RIMS2, MANEAL, THY1, DISP2,
SCN8A, REST, PHYHIPL, AKR1B10, SYP, NEFM, MAPK8IP2, IGFBP5, KCNMA1, GDAP1, MAPK8IP1, NEFL, KRT15, INA, ATL1, IGFBP3, WDR17, CELSR3, RTN2, IL26, CEP15, NFASC, SARM1, PAMR1, L1CAM,
MAP6, MIR10B, FABP3, GNG4, TCEA3, IL33, IFI44L, PGBD5, PRMT8, SYNPO2, MYLK, MIR302B, KCNAB2, IGFL1, FBN1, SLC7A14, APCDD1, CA10, VGF, HMGB2, SNORD113-4, ARSI, SYT1, CACNG4, TMEM229B,
MAP3K12, BCHE, SYT5, GTF2A1L, DPP4, FERMT2, SLC68A1, CRIP2, MAP1B, BMERB1, ARG2, THOC7, ZNF443, GPNMB, P3H2, CDHR1, STMN3, DSC1, KLRC2, SCN4B, SYN1, FAM171B, IL1B, P2RX5, PPM1E,
MMP24, CSPG4, CYFIP2, KRT23, CYBRD1, SCG2, TGFBR3, XAF1, PCLO, IFIT1, SAMD9L, FAM133A, IGFL3, TNFSF10, DNAI3, PLAG1, MIR101-2, CRCT1, SAMHD1, CCNE1, MIR519A2, MIR301A, CAMK4, UPP1, SLITRK6,
MAF, IL33R, CROT, SPOCK1, DIXDC1, TECPR2, TDRD7, RHOBTB3, SYT14, IFNK, CCDC3, RIC3, CRYAB, SESN1, LOC644172, SPARC, PSG2, MX1, MXRA5, ENOX1, ATP8B2, TEX9, XAGE5, KCNJ5, MMP2,
DOCK10, EPB41L4A, TMTC1, SERPINB1, BBOX1, LRATD2, ZNF578, TCF4, PI3, HCP5, TMEM63C, TTLL7, TP53AIP1, PI15, DPY19L3, MIR133A1, ATP6V0A1, MIR516B2, VAV3, TMT1A, LRP1, DPYSL3, MSRB3, SMYD1, CYP2S1,
TSHZ2, MID1, VCAN, DNAJB5, MLLT3, GAL3ST4, NEK7, MIR133B, KBTBD12, CLDN7, WNT10A, FBXL2, GBP1, OLFML2A, MIRLET7F2, SDK2, STK32B, SNRPE, IL1A, SNAPC1, LEPR, POSTN, PBX1, WNT4, ROCK1P1,
FAM13C, KRT1, IFI44, AHCYL2, PLAC8, SGMS2, CTH, MIR519A1, PSMB9, ATL3, NYNRIN, MLLT11, EFHC1, SPATA6, UGT2B4, MAPRE3, IFIT3, DNAJB4, MIR29B1, MAP1A, MX2, SLC7A8, AKT3, MIR124-1, TCIM,
EDN1, SNRNP48, FBXW10, SDC3, THEM5, DHRS9, CYYR1, CPLX2, TSPAN7, IFI30, DRAM1, GNGT1, PRKCA, TMOD2, FBXL16, DOCK11, FN1, C21orf91, HACD4, RELL2, ELFN1, APBB1, IFITM1, VANGL2, SELENOP,
OSBP2, BGN, RANBP3L, LCN2, IFI6, SPON2, SYNPO, MMP8, F2RL2, BBS9, CNFN, EVI2B, PRICKLE2, ARHGAP31, MIR26A2, MIR217, CFDP1, MIR30D, CFAP300, GCC2, MTHFD2, SNORA16B, OLFML3, MIR27B, KLRC3,
NID1, CLU, UBE2L6, QPCT, CALML3, SYT11, FAM234B, ITGA4, MEGF9, PART1, RBP1, IGFBP6, COL5A2, MANBA, BMAL2, KRTAP21-1, COL5A1, MIR129-2, APAF1, NPNT, MPP7, CDC20, EPSTI1, ANKRD13B, STC2,
GRAP, FBXW10B, FAM47E, GPR15LG, CCDC74A, TNC, PTPRO, CSGALNACT2, HINT3, LRRC49, VEGFA, PDK2, SCD5, KIAA0040, KLHL13, SPINK6, OGN, TLL1, TNFRSF21, AQP3, ETV1, NINJ1, CAV2, H19, ZNF417,
NEO1, RDM1, VGLL3, OR6N1, UPK3B, ID3, NEFH, ANOS1, MAFB, GLT8D2, AOX1, GPRIN1, NPY5R, NEDD9, ANGPTL5, LRIG3, HEPHL1, WASF3, EGR1, ITGB6, PGAP1, XPR1, ZNF512, HIVEP3, MOXD1,
ACBD7, DENND1B, G0S2, CR1, DSG1, PKD2, CBLB, SFXN3, ICAM4, TBC1D19, GPCPD1, HSD17B11, CEP55, HCN2, SUMO1P3, CPA4, MCOLN3, OMG, OR8G2P, SSBP2, GBP2, ADAMTS15, SERPINE1, OAS1, MIR299,
ADAM8, DLX3, PLAAT5, FILIP1L, PLD1, TP73, ACP1, ABCG2, CA2, ANK2, PLPPR2, TUBA1A, SMPD3, LYSMD3, OPCML, HS3ST2, DNASE1L3, CLEC2B, PCGF3, PARP9, ITM2A, HMGCLL1, ERO1A, ERC1, GABRE,
NUP58, IL17RE, LGMN, TPPP3, MCAM, PCBP4, HMMR, BICDL1, SGCB, IFFO2, RGL1, DNAJC6, CMKLR2, OR6M1, SEPTIN6, NCCRP1, FLVCR1, DST, CD180, OR2B2, ZFHX4, PER2, SLC36A4, SCG5, SEMA6D,
CASTOR2, ATP6V0E2, MMP9, S100A12, SPDYA, LYRM1, POGLUT2, HEG1, SLC39A6, SPINK7, ABHD6, FBXO32, ATP6V1A, IL20, EXTL2, EHD3, ANTXR1, TLCD1, SLIT3, SULF2, OCRL, PPP2R2C, DKK1, EPHX3, HOMER1,
CASP14, IL6R, CDK18, LRRIQ1, ART3, FIG4, COL8A1, ARRB1, IDS, ROR1, DEPDC1, MIR216A, FMO4, SLC25A20, CERK, BICC1, PID1, FMO1, FOSL1, ELL3, ISM1, SLC6A2, PHYHIP, STEAP2, TFPI2,
ACP5, CEP126, IFITM2, PRNT, RNF20, MRPL16, SKAP2, RNF145, MARCKS, ITGAV, ANKRD6, CPNE4, CELF2, KRT10, CP, DUSP19, RRM2, RAB30, ETNK2, MSI2, MAPK11, TESK2, PMEPA1, TSPAN9, POU2F2
